EXOSC4
Homo sapiens, CM4AI KOLF21J CRISPRi Gene Perturbation Atlas, Harmonizome

Up-regulated genes (409):
ODAD2, GLI2, MMACHC, KLHL11, CCDC88B, TMEM150B, ZFP2, UBXN1, ENHO, ZNF555, KCP, APBB1, LEMD2, UBQLN2, EML5, PERM1, SLC30A9, MCUB, NOTCH2NLC, BIRC5, ZNF182, IZUMO2, TAS2R4, C17orf100, RASL11B,
NACC2, KLC2, ZFYVE1, ZNF568, TBC1D10B, TCEAL1, ADAM15, ZFP69B, NHLRC3, NCAN, C1orf115, CAB39L, TPRA1, CLCN7, CMYA5, FAM20A, ZNF2, PKIA, DVL2, INA, PLXNC1, CEACAM1, ZBTB18, NDUFAF4, PCDH20,
EOLA2, SLC15A3, CHL1, SAMSN1, FURIN, BIRC6, CUL5, CUL7, APOLD1, PABIR3, CNTROB, SYF2, TLCD5, CCDC174, DNAAF2, TSLIG3C, F12, SAYSD1, FA2H, TP53I3, POMGNT2, SFI1, USH1C, DCAF15, CSNK1D,
ATP2B4, ATP1A3, STUM, TMEM129, GLP1R, NOXA1, PRRX2, SGCZ, B4GALT7, CA10, GDF3, ATP10A, IFT88, PTGFRN, FGF4, B3GNT7, SLC25A24, MANBA, SLC35D1, CABP1, FRMD3, PRICKLE3, CNTNAP3, ACAD10, MT1E,
C8orf33, GALNT16, SLC26A5, NGFR, B4GALT3, MARCHF4, MCMBP, CD72, PTPN2, PAPLN, GARIN5A, C7orf25, EPHX1, TAS2R13, LTBP3, ZNF862, HSD11B1L, SACK1C, CXCL5, NEDD9, FTCD, NPHP4, ZNF250, ADAM32, CYLD,
OBI1, BMP7, PORCN, SAR1B, CLCN1, CCDC158, TMEM130, MICU1, MNT, DOP1A, CIMIP5, RGPD1, PNMA8B, AMMECR1L, CCSER2, EPHA2, ZNF641, HCFC2, SHISAL2A, CFAP96, IL34, TTLL12, RASD2, ZNF853, TTLL5,
NDN, IFT122, CROT, CRYGB, ZSCAN29, P2RY14, IGSF8, TMEM255B, KRI1, KCNJ4, VAMP7, FAM89B, EIF2B2, LBHD1, WAS, ZNF619, ZC3H8, ADAMTS8, PLA2G12A, LRRK1, MUTYH, PLPBP, CHST3, LRRC4B, ARHGDIB,
KLHDC9, CAGE1, TMEM59L, BUD13, KCNAB1, IQCC, CISH, CFAP36, SDK2, SLC41A2, ASXL1, SAPCD2, SPAG4, HSPA12A, RAG2, ETNK2, LRRC51, TSPAN4, GCK, BAALC, RTN2, ZMPSTE24, CDC42BPG, ABCB4, RFXANK,
NECAB3, POMK, SPMIP6, ATP6V0A2, ZNF10, FECH, HYLS1, LIPT2, KIF26A, CCDC97, TSPAN11, SCT, CD180, SLC5A11, MUC1, NMRK1, TMEM102, TRIM21, PIGA, FAM50B, KHNYN, KIFAP3, LAT, ZNF563, C1QTNF12,
PGAP3, SEMA4G, ZNF629, SCUBE2, TRIP11, RNF212B, RBM11, FAM110A, CPA6, LRRC3B, HSPA1L, OR51I2, RNF19A, GTF2IRD2, BEND7, RPS10, RTL8B, OAZ3, RAB5IF, GPR19, SIK1, LARGE2, SEMA6B, MRM1, KCNK17,
SLA, ELAC1, SATB2, ERICH6, ATP13A2, GREP1, PHF11, PRR36, NAT9, ZNF646, CSRP1, LYVE1, AFP, TINF2, GNGT1, ZNG1C, SNX15, ZSWIM3, THAP2, ABCF3, ANXA9, ISY1, KBTBD6, AFG2B, MCOLN3,
TMCC2, CAPN13, TOGARAM2, TUFT1, CD302, SMAP2, ONECUT1, JMJD8, GINS3, RFX4, TIGD2, NDUFS7, HECTD2, REXO4, SLC18A2, CELF5, ZIK1, IRAK3, SLFNL1, MPP3, TINCR, ZNF546, ETNPPL, PYGO1, ASPG,
STK38L, CARMIL2, NPDC1, CSGALNACT1, WDR81, SYNC, CD4, TK1, CDO1, RBAK, SPATA24, DSC3, BORA, APOM, EIF2AK4, PGBD1, CRB3, PLA2G10, GPKOW, PRRG2, EIF3I, WDR90, COX14, CPLX3, NEK10,
BTN3A2, FAM234A, HNRNPA1L2, SPPL2B, ADAMTS10, NME6, GGACT, GMPPB, LEMD1, PLK2, N4BP3, HDAC6, CR2, AIFM1, MYO3A, TMEM74, ARK2C, ACAD8, ZNF18, ABHD14A, VWA1, TMEM132B, FEM1C, HMGCL, ZNF746,
PI4KB, NEURL2, KPNA5, CBX3, TCOF1, MADD, PPWD1, AKNA, CLN3, CDK5RAP3, FAM241A, SEC14L5, UFSP1, MCCC2, SBK2, METTL6, RHOU, MSANTD7, PDIA3, PGF, DCLRE1B, CDPF1, STK17B, SLC25A53, TRIM41,
SPRED3, CDK18, RBKS, TMPRSS9, IFI27L2, ABLIM2, AHR, ARFGAP2, PBX4, SNX22, SPRY3, H2BC4, MINPP1, TMEM204, C5orf24, EFL1, ITGA7, HLA-F, SNUPN, FMNL1, TMEM185B, TBKBP1, ASS1, SAP30, ADCY1,
GADD45B, HYDIN, RASGRP1, ARHGAP8, NLGN2, PPFIA4, FLVCR2, EIF3L, CALCR
